Organism: Homo sapiens
Source: Harmonizome dataset NIBR DRUG-seq U2OS MoA Box Gene Expression Profiles
Set type: drug perturbation
Association: gene-drug perturbation associations by differential expression of gene following drug perturbation
Measurement: gene expression by RNA-seq

Increased expression (9):
- RPL31 (ribosomal protein L31)
- NME1 (NME/NM23 nucleoside diphosphate kinase 1)
- RPLP2 (ribosomal protein lateral stalk subunit P2)
- RPS20 (ribosomal protein S20)
- SF3B6 (splicing factor 3b subunit 6)
- LGR5 (leucine rich repeat containing G protein-coupled receptor 5)
- RPS28 (ribosomal protein S28)
- RPS11 (ribosomal protein S11)
- LDHB (lactate dehydrogenase B)

Decreased expression (19):
- WDR1 (WD repeat domain 1)
- PNMA6A (PNMA family member 6A)
- MCM7 (minichromosome maintenance complex component 7)
- IGFBP5 (insulin like growth factor binding protein 5)
- DTX2 (deltex E3 ubiquitin ligase 2)
- DDAH2 (DDAH family member 2, ADMA-independent)
- GLI2 (GLI family zinc finger 2)
- TENT4A (terminal nucleotidyltransferase 4A)
- TK1 (thymidine kinase 1)
- TLN1 (talin 1)
- PCBP1 (poly(rC) binding protein 1)
- DHRS2 (dehydrogenase/reductase 2)
- TAF8 (TATA-box binding protein associated factor 8)
- HNRNPAB (heterogeneous nuclear ribonucleoprotein A/B)
- LAMC2 (laminin subunit gamma 2)
- TINF2 (TERF1 interacting nuclear factor 2)
- TUBGCP2 (tubulin gamma complex component 2)
- OGG1 (8-oxoguanine DNA glycosylase)
- PLAT (plasminogen activator, tissue type)

Gene set: BC-74-QN56_0.01uM
Dose=0.01uM, (1S,2R)-N-[1-(2,3-dihydro-1,4-benzodioxin-6-yl)ethyl]-2-phenylcyclopropan-1-amine, Lysine-Dependent Demethylase 1A (LSD1) Inhibitors targeting KDM1A (Novartis, 76324808)
Link: https://pubchem.ncbi.nlm.nih.gov/compound/76324808
